# C4B

Organism: Homo sapiens
Source: Harmonizome dataset LINCS L1000 CMAP CRISPR Knockout Consensus Signatures
Set type: gene perturbation
Association: gene-gene associations by differential expression of gene A following perturbation of gene B
Measurement: gene expression by L1000 assay

complement component 4B (Chido blood group). This gene encodes the basic form of complement factor 4, part of the classical activation pathway. The protein is expressed as a single chain precursor which is proteolytically cleaved into a trimer of alpha, beta, and gamma chains prior to secretion. The trimer provides a surface for interaction between the antigen-antibody complex and other complement components. The alpha chain may be cleaved to release C4 anaphylatoxin, a mediator of local inflammation. Deficiency of this protein is associated with systemic lupus erythematosus. This gene localizes to the major histocompatibility complex (MHC) class III region on chromosome 6. Varying haplotypes of this gene cluster exist, such that individuals may have 1, 2, or 3 copies of this gene. In addition, this gene exists as a long form and a short form due to the presence or absence of a 6.4 kb endogenous HERV-K retrovirus in intron 9. [provided by RefSeq, Jul 2008] (NCBI Entrez Gene Database, 721)

Increased expression (250):
CHAC1 EGR1 FABP4 S100A8 FABP5 CXCL8 PI3 S100A9 HMGCS1 XPO7 PTGS2 GALC KRT14 NUDT9 LXN CXCL5 EIF1AY ALDH1A1 ANXA1 ADIRF NEBL CCN2 PFKFB3 PTHLH AKR1B10
S1PR1 BGN STC1 AKR1C3 SLC4A4 HSPH1 IFI27 CYTIP DHRS9 S100A10 RGS5 INHBA ATP1A2 ASS1 MALL HSPA1A SERPINB3 CST7 HSPB8 CALB1 LCN2 S100A7 EDNRB CSGALNACT1 APOLD1
VCAM1 AOC1 LMCD1 TM4SF1 CSTA TLR4 NKG7 CRCT1 SELE SFN CXCL1 LY6D TPK1 G0S2 VWF GZMA HSPA6 STC2 KCNJ16 IL1R2 SYNPO DSG3 GSTP1 CAV1 PIR
GNG11 NRG1 CYP1B1 ABLIM1 CD38 LIPG GAS6 BPGM TARP BMP2 SPRR2B ZNF423 PDZK1IP1 AKT3 ICAM2 PTGER4 H2AC6 LEFTY1 STK10 CD93 RARRES1 FKBP11 OLFM4 KLRK1 SERPINB4
ARL4A CRYAB PITPNC1 PRSS3 PPP1R16B CDH1 UPP1 TIMP4 PDLIM1 KRT6A JPT2 KLK10 METRN MT1X CD69 SLC2A1 CDKN1A CD8A SERPINE2 CREM FCGR3B SRGN PLVAP FRZB LYZ
JAM2 CLEC2B TFPI2 ATP8A1 UNC45A FGFBP1 S100A12 ALDH7A1 C1GALT1 SERPINB6 NECTIN3 IGFBP4 S100A11 CAV2 ZEB2 GZMH DSG1 SLC16A4 ADGRL4 UCHL1 ID1 ANGPT2 PLAAT3 EFNB2 ERAP2
CSRP2 RRAD SRI PCSK5 CSF2RB GIMAP6 FZD5 YPEL5 RHOBTB1 ATP6V1D AQP1 LEPR CX3CR1 EGR3 SPRR1B CDH17 KRT16 AKR1B1 SERPINB2 WARS1 HBEGF EPB41L3 IGFBP6 NAV3 SERPINB5
NMB KDM5D FLRT3 BCL2A1 FHL1 F2RL1 CD36 EMCN ESM1 DNAJB4 ARL14 TMEM47 LTBP2 PLP1 CRYBG1 ANXA2P2 CYBA THSD7A LGALS4 GJA1 NMRK1 MGP MAL LTF CD96
RBM34 PRF1 KLF2 MCAM CYTL1 GATA6 REX1BD CA12 ID4 ABCC4 CXCL6 BMP6 LAMP3 SLC35D1 KCNJ8 KLRB1 TRIM29 CDH2 JAK1 GLA C1orf54 BTN3A3 KCNN3 SCD HOPX
RGCC ID3 IGLL1 KLK11 PSMB9 VEGFC SAMSN1 TSPAN8 OGA FAM107A SLPI TPBG CA4 NPY1R DEFB4A COX7A1 TAC1 SERPINB1 SLC14A1 KCNK12 KCNJ15 NAP1L2 ABCA8 DKK1 MAGEA3

Decreased expression (250):
DNAJA3, HLA-DQA1, SPRED2, ACAT2, PEG3, TXLNA, PDGFC, COPS7A, SCGB2A1, SDC2, SCGB1D2, WASHC4, EXPH5, RNF167, EIF5A, SERPINF1, TFAP2C, HOXB6, RAD23B, NVL, FAM3C, LY6E, TMEM158, HERPUD1, GARS1,
NFATC3, ARNT2, TIMP3, PDIA3, PRKCB, SPTSSA, REEP1, GANAB, SELENOP, TIMM17B, SLC5A6, THOC2, KRT7, HOXB2, EMX2, PDGFRA, TOX3, CPS1, PRSS8, IGFBP2, PRKCSH, HAMP, RAMP1, PIK3R1, MLF2,
NBPF10, DNAJC12, ENPP1, SSBP2, RAPSN, DEGS1, MAT2A, MAP7, C4BPB, PRKACB, ALB, SCGB2A2, NPTN, PON3, KRT19, C4BPA, ESR1, RNF130, RAB25, AMIGO2, RAB20, CTDSPL, TBC1D9B, TMEM165, SFTPA2,
REV3L, TBL1X, H1-0, GAS1, ITIH2, CSRP3, MOXD1, WEE1, COL4A5, APLP2, BLNK, KCTD14, AHSG, SNRPB, KCND3, AMBP, NEAT1, PTCH1, DLK1, FAIM, DSE, PTK7, C1RL, GLUL, CST3,
COL10A1, ACP2, FUS, GCHFR, RIPK4, TMED9, TSPAN5, GAMT, PTPN3, MEIS1, HAL, SMARCA2, APOB, PHB2, CD164, LUM, BAD, PLPP3, GPM6A, ENO1, GNAS, OVOL2, OSBPL8, SH3BGRL, FKBP5,
GPX1, HNMT, PTMS, NXN, CAPZB, NELL1, NUMA1, CHKA, TRIB3, TMEM63A, PIP5K1A, FGFR2, DENND5A, HPD, FAM120A, CRLF1, PRPF19, L1CAM, HPGD, PSMD3, TMEM39B, KLHL23, SOCS1, PDAP1, SLC34A2,
CHRNA3, MOCOS, MMP11, UGP2, PDE10A, PHACTR2, CD82, NAA15, GFOD3P, F5, MMP7, CLSTN3, MUC16, ESRP2, IL17RB, TNC, MREG, PUM1, ARHGAP29, IRX5, CEBPA, ADORA2B, MRPS28, LRP5, NRGN,
LAMP2, APOA2, FCER2, TLN1, SLCO4A1, LPCAT3, PTGES, YBX3, FARP1, MCUB, ADIPOR2, PRPS2, BAG1, KANK2, RBM3, P4HB, GJB1, SEC61A1, CELF1, SERPIND1, UGT2B15, ITIH3, PACSIN2, BRD4, AK2,
INPP5A, ASF1B, ANXA6, TMPRSS4, PDE4A, ATAD2, APOH, APOA1, RETREG1, COBLL1, PKM, PRUNE1, RPS6KA5, PAH, PIKFYVE, NOP2, SHMT1, DPYD, PSD3, MX2, GCK, SCNN1A, CYFIP1, ACTN1, HOXC6,
PBX1, SERPINF2, CHPT1, SINHCAF, LHFPL2, PTGIS, VTCN1, PRKCZ, LMNB2, BSPRY, GRAMD1C, MBOAT7, HDAC9, LTBR, PRDX2, FKBP2, NNMT, MARK2, RMI1, CYP2B6, CPVL, TPM4, EFNB3, ALDH1A2, NUP43

Link: https://ncbi.nlm.nih.gov/gene/721
